IRX5 KO MOUSE GSE38826 CREEDSID GENE 2744
Mus musculus, Enrichr library TF Perturbations Followed by Expression

Study: GSE38826
Set type: genes differentially expressed after knockdown, knockout, mutation or overexpression of the named gene
Resource: http://www.ncbi.nlm.nih.gov/geo/

Up-regulated or higher (322):
Abcb7, Acot1, Acot13, Acsl3, Actn2, Actr3b, Adss1, Aff2, Agl, Aimp1, Ak1, Aldh1b1, Aldh6a1, Alg14, Alg8, Alpk2, Alpk3, Amz2, Angpt1, Ankrd1, Ankrd45, Ap4m1, Apobec2, Apool, Arhgap19,
Arhgef6, Art3, Asb12, Atg10, Auh, Bag2, Bbof1, Bche, Bmp5, Bnip3, C3ar1, Calhm5, Cap2, Casp12, Ccdc43, Cd44, Cdc42ep3, Cdc6, Cdh13, Cdk5rap3, Cdkal1, Cdkl5, Cdkn2d, Cep70, Cfi,
Chpt1, Clcn6, Clxn, Cox17, Cox6a2, Cox7a1, Cpeb2, Cpt1b, Csrp3, Cthrc1, Ctnna3, Ctnnal1, Ddx3y, Ddx56, Des, Dgkk, Dimt1, Dnajb3, Dpt, Drc8, Dsc3, Echdc1, Echs1, Eef1e1, Egln3,
Elovl4, Elovl6, Emd, Emp2, Enpep, Epha3, Esrrg, Extl3, Fabp3, Fam20b, Fas, Fdft1, Fgd4, Fkbp14, Fn3krp, Fsd2, Fuom, Gabra4, Gadd45b, Gas2l3, Gca, Gch1, Gcnt1, Gja5, Glcci1,
Glo1, Got1, Gpat3, Gtf3c2, Gtf3c3, H1f2, Hacd4, Has2, Hectd2, Hk2, Hmgn3, Hrc, Hsd17b7, Hspb2, Hspb8, Htra1, Idh3a, Ier3, Ipp, Iqcb1, Jph1, Kcnip4, Kdm5d, Kif2c, Klhl23,
Klhl31, Klhl41, Krt19, Lclat1, Lcmt2, Lin9, Lmod2, Lpl, Lrrc39, Lysmd1, Mab21l2, Mb, Mblac2, Mfsd1, Mgst1, Mgst3, Micu3, Mier3, Mir17hg, Mir215, Mir29c, Mir300, Mir301b, Mir302a, Mir302b,
Mir30e, Mir32, Mir380, Mir411, Mir412, Mir450b, Mir495, Mir539, Mlf1, Mme, Mrpl36, Mrpl46, Mrps22, Mrps31, Mrrf, Mstn, Mthfd2l, Mybpc3, Myh6, Myl4, Myl7, Mylpf, Myocd, Myom1, Myoz2,
Mzt1, Naa20, Naaladl2, Nampt, Nans, Nap1l2, Nars2, Nemp1, Nob1, Npy1r, Nudcd1, Nudt11, Nudt15, Nxt2, Ociad2, Oxnad1, Pakap, Papss2, Pcdhb9, Pdgfd, Pdk4, Pdpn, Perp, Pex11a, Pgam2,
Phospho2, Pak1, Plce1, Plekha1, Plekha2, Poldip2, Popdc3, Ppa2, Ppargc1a, Ppp1r3c, Prelid2, Prep, Prnp, Prps2, Prpsap2, Prxl2b, Ptgfrn, Qtrt2, Rad9b, Rangrf, Reep4, Rfc4, Rimklb, Rnaseh2a, Rnf13,
Rnf130, Rnf25, Rny1, Rpp25, Rrad, Ryr2, S100a6, Sc5d, Cd36, Sccpdh, Scpep1, Senp8, Sft2d2, Sgcb, Sh3bgr, Slc16a1, Slc18b1, Slc25a13, Slc25a16, Slc2a1, Slc2a3, Slc35e3, Slc49a4, Slc8a1, Slc9a7,
Slitrk4, Smpx, Smyd1, Snora23, Snora24, Snora28, Snora2b, SNORA2C, Snora33, Snora5c, Snora69, Snora73a, Snora73b, Snord118, Snord14d, Snord37, Snord73b, Sod2, Sorbs2, Spa17, Spaca1, Spryd4, Srpk3, Sspn, Stk17b,
Stmn4, Sycp1, Tbc1d25, Tbx20, Tcp11l2, Tex30, Thap2, Thnsl1, Timm10, Timm21, Tmbim4, Tmem150a, Tmem218, Tmem242, Tmx2, Tnc, Tnni1, Tnni2, Tnni3, Tomm40l, Tpmt, Tprkb, Tram1l1, Trim13, Trim55,
Tsacc, Tspan2, Tspan7, Ttc27, Txlnb, Txnl4b, Tyw2, Ube2t, Uchl1, Unc13c, Upp1, Usp13, Usp51, Uty, Vash2, Vldlr, Vpreb1a, Wdr47, Wdr55, Yars2, Zdhhc2, Pex1

Down-regulated or lower (185):
Cldn11, Mall, Lyn, Ly96, Prex2, Zfp69, Rasgef1b, Plxnd1, Uaca, Comp, Map3k11, Dock9, Mirlet7d, Anpep, Mir19a, Snord58b, Tm4sf1, Prkch, Adgrg6, Snrk, Sall1, S100a16, Mir99a, Pde7b, Cemip2,
Npvf, Tek, Cdkn1c, Mmrn2, Icam2, Calml4, B3gnt3, Cnih2, Hcn1, Tspan18, Cdh5, Igfbp5, Snora20, Tmem243, Insyn2a, Ecm1, Ets1, Tmem100, Naga, Ostm1, Tcf7l1, Fscn1, Rasgrp3, Amt, She,
Eng, Ptger1, Dpp4, Ctso, Gtf2h3, Ebf1, Cd93, Dock6, Palmd, Clec9a, Sox7, Ecscr, Igfbp4, Gatm, Mir379, Cped1, Cfh, Mir140, Mir154, Ifi27, Rhoj, Pf4, Ell2, Klhl4, Sh3rf1,
Primpol, Tie1, Mest, Stc1, Rap2a, Cytl1, Npr3, Mettl1, Prrg1, Palm, Rtp3, Frem1, Arap3, Ctsk, Gimap1, Fgf7, Bcl6b, Trav19, Mir505, Ripply3, Necap2, Klhl6, Itga8, Alpk1, Snora41,
Emcn, Slc6a6, Cpne2, Kdr, Aim2, Plxnc1, Nnat, Hapln1, Tnfrsf18, Rab4b, Sncaip, Fabp5, Cdh9, Tmem256, Gja4, Thsd1, Rgs3, Plvap, Airn, Clca1, Ccdc125, Gimap5, Ednrb, Lxn, Clca2,
Cav1, Pabir2, Kcnc2, Mir340, Flt1, Fgd5, Mir218-1, Snord1b, Tlr4, Xist, H2ac6, Kcnt2, Plac8, Prr15, Meaf6, Elmo1, Gimap6, Gngt2, Ets2, Ackr5, Grip1, Pecam1, Il15, Rbp7, Slco2a1,
Mir15b, Arhgef15, Itga6, Ecm2, SNORD103C, Pros1, Ccdc3, Slc24a4, Tgfbr3, Stab1, Lbp, Emp1, Olfml3, Rps6ka2, Egfl7, Sema3a, Gmds, Cimap3, Slc7a14, Rnase12, Gbp4, Epas1, Tec, Smagp, Plpp3,
Fli1, Slc22a23, Pcdhb12, Tex38, Inpp5d, Pilra, Adgrl4, Rasa3, Rgs4, Pla2g7
